# BRD-K16929626

Organism: Homo sapiens
Source: Harmonizome dataset LINCS L1000 CMAP Chemical Perturbation Consensus Signatures
Set type: small molecule perturbation
Association: gene-small molecule associations by differential expression of gene following small molecule perturbation
Measurement: gene expression by L1000 assay

Increased expression (175):
ATF5 SFN PKIG AKR7A2 SCAND1 RHOB NR2F6 CD320 SNRPF WFDC1 GNG11 TRAPPC3 RNPS1 IL1RN PHB2 CXCL3 EPHB4 MMP2 DIO2 ZNF512B PDXK KRT33A OLFM4 DDIT3 STAMBP
MMP1 COPS7A DYNLRB1 TSPAN4 NELL1 NOP14 PHC2 ZNF148 TIMM9 FSTL4 CXCL8 SLC25A11 C1R PI3 IL7R DALRD3 PFN1 DUOX2 ARHGAP6 HSD17B11 CXCR2 MMP12 CIRBP MEOX1 GRM1
MLH3 CDC45 TEX41 NELFB SOD3 FHIT BABAM1 CAMK1 NRIP2 LYRM9 ZC3H12A CRTAP ZWINT IL24 VPS9D1 COL1A1 TLE2 PEX10 RMND5B FBLN5 FOLR3 ALOX12 IL1B AMD1 PDSS2
COL15A1 ANGPTL2 EGFL7 FOXF2 FOXF1 KRAS CIAPIN1 KLHDC4 RPS27A TPD52L2 RHOC TGFB1I1 ITGA1 BBOF1 KIFC3 ZNF91 KLF7 C6orf47 EDNRA SMARCE1 G0S2 THNSL1 ISLR CXCL2 DDX4
RNF187 MRGBP SLC25A30 GALNT1 PDE9A CXCL1 TPSAB1 LYRM4 NR2F1 NUCKS1 PTRH2 NUP54 CHMP1A C1S KLF2 RHCG TRIP13 OGDHL NPTX1 ZMYM1 TMPRSS11E PACSIN3 XPNPEP2 EPPIN GPR176
PYROXD1 THYN1 KRT33B MZT2A CD302 LUM SF3A3 NUP107 COL18A1 MTHFSD PRM2 PARP3 URB1 CCT8L2 C1orf216 MME KRT6A MCF2 SNAPC5 NUAK1 NYX JMJD7 XPA DEFA5 FAM149B1
SPX ADORA1 SUB1 ADGRE2 ERGIC3 DMBT1 POGLUT2 CTDSP1 UTP14A PGM5 HMG20B COL4A1 TMEM106C CLDN5 GLP2R PAK1IP1 ALDOB CCL11 SLC10A3 PPIC UPP1 TMPRSS11D COMMD4 ENTPD1 GNA12

Decreased expression (202):
LRPAP1, NUCB2, GLRX, TMED10, EPRS1, SYBU, UBE4A, H2BC5, UBE2A, PDE4DIP, MLEC, CLIC4, ZNF215, PDIA6, NSUN6, PDCD4, PTTG1IP, HTATSF1, SLC1A1, OVGP1, SF3B1, NCAPD2, CREG1, CDK2, ARSD,
MIEF1, BLCAP, ALDH18A1, COPB2, SKAP1, NBR1, ARID3B, PLEKHS1, SLC29A3, CSNK2A2, UFC1, MAP1A, TOMM20, ACTN2, PRSS12, KRT76, SNX27, SEL1L, LPAR3, MAS1, HBS1L, ZNF682, EZH1, SCN3B, JAKMIP2,
AMBN, ATP2A2, FAU, PTPN1, HMBOX1, CYP2J2, CDC14A, STEAP3, GPR75, NTSR1, HNRNPC, CANX, MYCN, ARF1, ALAD, PPIB, ELOVL5, H2BC9, HACD2, CATSPERB, RHOH, ITGA10, MAB21L2, MAGEA4, CASR,
BTNL2, REC8, IQGAP1, ZNF195, HSD17B4, RBM39, EIF2S2, KCNN3, ATP5F1B, GOLGA2P5, GORASP2, ASAP3, EVL, KIDINS220, ADCY7, GNRH1, YWHAQ, PRDX1, NFE2L1, BCLAF1, SMU1, L3MBTL1, ARHGAP32, TUT4, ANKS1B,
ORC1, CSNK2A1, ST6GALNAC4, MYBPC1, ANAPC5, TCP1, COPB1, AKAP9, NDC1, METTL3, DEPTOR, CCT3, CLN3, TBX19, RAPGEF5, TADA2A, KCNA3, CREB3L2, GRB10, LRAT, GATM, NKTR, PROP1, ZNF335, ALDH5A1,
RPN2, SPAG9, ARCN1, SH3GL3, DAD1, NCBP1, CITED2, ENTREP1, EPHB6, MAPRE2, LPO, RIMS3, MIA, NAA35, SEMA4A, DDX3X, TACR3, RAC2, EIF4G2, GLUD2, DST, NOD2, TGM5, GRAMD2B, FMO5,
PEX1, VCP, KIF2C, FDFT1, EEF1B2, SIGLEC6, CRKL, PRPH, ATXN2L, CDKN1A, UNC119B, NAA16, YWHAB, GIT2, UNC13B, DENND1C, TYK2, ACLY, ACSBG1, TAS2R7, CYP26A1, VPS26A, SLC2A11, CHST4, FAM163A,
DNAJA1, LRRC59, PPME1, ITPR2, AP3B1, TNFRSF10D, PAK3, LCP1, C22orf46P, MAN2A1, MARS1, SRPK3, CARS1, LINC01260, PPP2CA, GPATCH8, USP24, CD8A, PGK1, SLC9A7, TMOD3, PGRMC1, SEC31A, BCL11A, MYB,
SH2B3, C11orf16
